Organism: Homo sapiens
Source: Enrichr library Sciplex Drug Perturbation Signatures 2025
Set type: genes differentially expressed after treatment with a drug or compound
Resource: https://jaspar.elixir.no/

Up-regulated or higher (500):
PGRMC2, OGDH, SSH2, EXOC4, ANXA1, KLC1, HPS3, ZNF281, PBX1, CMIP, WSB2, TGFB1, FBXW7, ZBTB44, MYADM, SRPK2, GAPDH, CA12, ATP2A2, MLLT3, MORC4, MAP7, VAPB, COX8A, RPS5,
ROBO1, ASPM, SND1, GTF2H1, CCSER2, NCOA7, SCN9A, TGIF1, GET3, PFKP, ZFP36L1, NHS, SSR2, GABPB2, SAMD12, ARL4C, HMOX1, AKT3, TEAD1, FBL, SETD3, DAB2IP, EIF5B, PRPF40A, EML2,
ARL6IP6, RTN3, DIS3L2, PDZD8, KCNQ5, CYP24A1, WWTR1, SERPINE1, WNT7B, TNPO3, RPS6KC1, TBC1D5, SKAP2, ALDH1A1, DOCK3, ABTB2, SAFB, CENPK, IQGAP2, RACK1, RBM20, U2SURP, TM7SF3, FAT1, ABCA3,
SLFN5, MYH10, ITGA3, OGA, RAD51B, PALLD, RTN4RL2, CALU, VOPP1, EXOC5, IL18, RPLP0, TSPAN14, TBC1D2, TMSB10, SERINC3, ECE1, PTPRJ, MAD1L1, PRKDC, FLNA, GAB2, AKR1C2, TOMM20, LDHB,
CALM2, RPL36A, FKBP10, SLC12A2, PHLPP2, PGRMC1, NOP56, CAMK1D, RALGAPA2, PIAS1, HID1, RPLP1, ITGB1, SPTBN1, INPP4B, SCD, MIA2, MARCKS, SLC47A1, COL5A2, WASF2, SCARB2, TMBIM6, IGF2BP2, MTF2,
KMT2A, NAV3, SLC2A6, GANAB, CD24, JAZF1, SLIT3, ABCA1, SET, PREPL, MAP3K13, DCBLD2, PPP2R5E, ZDHHC13, SPINT2, CADM1, EXT2, PRKCSH, IQGAP1, CDC42SE2, CTSD, PKN1, MRC2, KDELR1, GLIS3,
HSPB1, AREG, DNM3, CEP192, DMXL2, LRIG1, PTBP3, NIPA1, RPL18, APMAP, BBLN, FGD4, UBE2E1, COX7C, TCERG1, NR2C1, ERC2, MAML2, AKR1C1, ATP1B1, KRT8, ARHGAP17, MAPRE2, PPP3CA, MMS22L,
CHD4, CCDC80, LASP1, RETREG3, DIAPH1, ACTG1, RERE, LRP10, ACTN1, ZNF609, AGR2, KLHL29, P4HB, GOPC, ZMYND8, NIBAN2, PRTFDC1, BDNF, CDC37, RBM10, RPL12, NF1, RPS21, COBL, MUSK,
FMN2, TNS4, DIAPH3, LAMB1, MAPK14, HNRNPU, P4HA1, PAWR, DNM2, PFN1, DCAF7, YWHAB, S100A4, EXOC6B, CHST11, FLNB, MLEC, ARHGDIA, NFIA, EGLN1, ARHGAP10, SNX1, CYB5B, PCYOX1, GGCX,
RPL11, EPHX1, AOPEP, UGGT1, STXBP4, ADGRG6, EIF4G3, CLSTN1, CEMIP, TFRC, LGALS1, ALDH18A1, DHRS7B, ARSD, KTN1, ERGIC1, MAVS, FADS2, LY6E, FGF13, LITAF, CD63, PLCB1, ATP2B1, ATP8B1,
SETX, GAA, PCNX2, ANKRD6, ARHGAP24, CANX, MBOAT7, HPRT1, CDC42BPA, CALR, PCLAF, VPS72, UCK2, TNFAIP8, NCOR2, ADAM15, HSD17B12, RPS7, BCAP31, SLC7A11, HSPH1, MTIF2, GALNT1, TGFBI, CBX3,
TUBD1, ATP6V1H, KIF3C, TUBB, ITPR1, SORT1, ALCAM, DENR, PLEKHH2, GSTP1, TMEM123, RPS18, UBE2E2, TOR1AIP2, AKR1C3, RPLP2, PTK2, SMYD3, IMMP2L, USP15, DCBLD1, TAX1BP1, SPATS2, VPS25, EIF1,
TAC4, MPG, ENO1, YIF1B, NPRL3, CST1, CLU, CD151, EEF1A2, RPN2, GPATCH1, ADAM10, PTPN12, SOD1, H3-3B, WDR59, PHLDB2, COPA, KLHL5, MTPN, KRT19, ABTB3, LOC112694756, EYA3, HIBADH,
BCAR3, PEG10, RAPGEF2, H1-10, CAP1, MAP2K5, MAGT1, ROCK2, KIF11, CKAP4, DOCK4, PRKCA, CDK6, BICDL1, SASS6, RPS3, LACTB, ARHGAP18, CPEB3, ABLIM1, HERC1, ESYT1, OSBP, PDE8A, AP2S1,
CAMSAP2, ENAH, SRSF3, METTL26, PLCB4, SNX17, RGL3, UNC5D, METAP2, PTEN, RUSC2, STOX2, CD81, SLC39A14, UACA, MAPK6, NCLN, CARMIL1, CENPF, FTH1, REST, ID1, COX5B, KIFC3, CLTCL1,
AKR1B1, PLK1, ABCC5, BUD23, TXN2, BICC1, GTF3C1, ATP5F1B, GDE1, HSPA5, NMRAL1, PRRC2C, KMT2C, KRT18, DHX57, VEZT, RPS19, KIF18A, LAMP2, METTL15, GDA, ADAR, MTUS1, GALNT10, SECISBP2L,
NR2F2, RPS2, LDHA, CTCF, EVI5, GPC6, MIF4GD, EBF1, CD44, AKR1B10, RPL37A, FGFR1, FBXL18, CTDSPL, PRKD1, SRGN, SEL1L, FRMD5, TPI1, CST3, BSG, AAK1, MAP1B, ANXA4, HMGCS1,
SIPA1L1, RSRC1, RB1CC1, SATB2, SACS, UBE3D, SUMF2, NQO1, PDLIM5, SDK2, EHD2, MACROD2, S100A10, BICD2, CAPZA2, CEACAM6, PDIA6, RPS29, SREK1IP1, ATP6V1A, CEP350, RTF1, UVRAG, ZNRF3, DHX36,
POLR1B, LDLR, IGF1R, PCDHGA5, TLE5, AHNAK2, ID3, UBAP2, GLG1, VGLL4, CCT2, MPC2, ARHGEF7, SLC40A1, EIF3A, CLDN2, HIF1A, NTS, HIVEP3, DKK1, RHOC, TNIK, RAI14, NUP214, SFTPA2,
BTN3A3, TJP1, CYTH1, DSPP, ITGAV, SNX5, SYT1, WWP2, AUP1, SPATS2L, DFFA, SRGAP1, ITPR2, MRPS5, PDE4B, SLC35F3, OST4, PKM, RPL27, CCAR1, IL10RB, POLR2L, ACTN4, DSG2, GPX2

Down-regulated or lower (500):
NPC1, RPL4, USP32, EZR, RBM47, RUFY1, LRRC23, TRPC4AP, INTS2, CUX1, EP400, NIPBL, BAZ2B, ANTXR1, AP1M2, KIF23, VIM, CLIC4, PBRM1, ZFHX3, DOCK5, PLEKHA5, RSBN1L, SMC6, ASH1L,
TOGARAM1, FAM177A1, DENND4C, TLE1, ST6GAL2, LRRFIP1, NSD2, ATXN7L1, SKIL, SNX6, ZKSCAN1, GOLPH3L, PTPRA, BAZ1B, LRRFIP2, PAFAH1B1, MIPOL1, AVEN, FILIP1, PTCD3, ARFGEF2, SHLD1, FGD6, SOS1, RFWD3,
RHOA, ATAD2, SLC45A4, MGLL, WDR35, DNAJC11, TCF7L2, MRTFA, FBXW11, NFE2L2, RBFOX3, SPG11, NCOA2, AGFG1, CACNA2D1, TBC1D4, MAST2, CAPZA1, FBXO17, UNC13B, ARHGAP5, CCNY, RNF213, CBFA2T2, DHRS3,
ACACA, DNAJA1, SLC23A1, ACSL3, FBXO42, AQR, TTC17, ARID1A, DENND4A, CHD9, KHDC4, EXT1, BIRC6, KIAA0319, LCOR, NT5C2, PSEN1, GCLM, MSH3, COP1, PTGES3, MAML3, MYOF, PDE4D, CCDC57,
CAPNS1, ATXN2, TRAK1, VPS13B, CYFIP1, FAM13A, PIK3C2A, DCTN4, VWA8, EEIG1, ARPC2, SLC22A23, KIAA1958, CNTN1, SRSF4, SLC35E1, HECW1, PHKB, NEDD4L, CNTNAP3B, RFX3, SMURF1, NCOA3, TBC1D8, UQCC1,
NSD3, SMG1, MYO10, SHTN1, DLG1, TMEM117, TTC28, SESTD1, MAP4K3, METTL8, RBPMS, PWP1, ABCC3, KMT2E, NR3C1, ATXN1, HERC4, AHCYL2, HIP1, KIF13B, GNE, CELF1, UBE3A, KLF5, NRG1,
NCOA6, DIP2B, PRIM2, CLTC, PTPRM, BICRAL, TMOD3, TASOR, MICU2, BMPR2, RYK, BRIP1, MTA3, GPR135, WRN, MKLN1, LPGAT1, BCAS1, TM9SF3, RAB10, IGSF11, NOSTRIN, PIGU, RHPN2, MAP3K2,
STAT3, STIM1, SHANK2, ABCC4, CENPP, DNAAF9, IPO7, RALGPS2, TMEM131, FA2H, ALDH3A1, RBM6, ITSN2, BAIAP2L1, AGO3, NBEA, MCM8, CP, TFPI, ARHGAP42, PMEPA1, EPS15, DDX46, UHRF2, SEC16A,
TENT4A, CDC27, FAF2, STAT5B, CRTC1, CNTNAP3, CDK19, TRA2A, PDGFD, FBXL17, JMJD1C, ITPA, SLC25A13, SLC35D2, TLK2, NLGN4Y, TUT4, ITSN1, ANP32A, PER2, BPTF, PIK3CB, GNAQ, CSNK1A1, WTAP,
DOCK10, FGB, XPO7, BTBD2, SEC24B, UBL4A, SEC14L1, LONP2, FHIT, MIDN, FOCAD, SIK3, GRAMD1B, NCOR1, ECPAS, ATAD2B, GOLM2, GPCPD1, EIF3H, EPC1, SOD2, MZF1, ARHGAP35, OPHN1, IARS1,
INTS10, USP34, MRNIP, GABPB1, CRLF3, FTO, KIF13A, PYGB, SLC7A5, CYRIB, KATNIP, CNKSR3, ATG7, TNFRSF10B, TUBGCP5, EVA1C, TAB2, GDNF, FBXL20, ASAP1, ZNF207, CCDC91, PAPSS2, AHI1, TOP1,
YIPF4, EPRS1, RAB1A, TRPM7, RCOR1, YEATS2, WWOX, PTGR1, UNK, NUDT19, TP63, AKAP13, SFXN5, GCLC, ARL15, RPL23A, BLVRB, CLASP1, BCAS3, VKORC1L1, SUMF1, PUM2, KIF2A, RICTOR, PAN3,
RNASE1, RFX2, SIPA1L3, CREBBP, SCRN1, LRMDA, HDLBP, APBB2, EXOC2, UBE2G1, EP300, CRIM1, TACC2, PDE10A, SPSB1, APP, GRB10, THADA, PITPNA, MUC5B, NRCAM, CPLX2, TXNRD1, RFX7, HIPK2,
ETFA, TAMM41, LIMD1, SRPK1, FTL, CYP4F3, IRS2, ERGIC3, PABPC1, DYNC1H1, PNISR, POFUT3, LAMTOR1, DAPK1, TTC3, BASP1, KCTD20, VCP, NDEL1, YWHAQ, MYO19, WDR72, CSGALNACT1, SEC31A, GRB14,
MICU1, GEN1, GTF2IRD1, MCU, ADAM17, STAU1, ZNF644, RPRD2, ARHGAP26, GGA2, ACIN1, GNAS, FAM107B, SDCCAG8, LGALS12, BRAF, PLEKHA7, ASPH, BCCIP, RALGAPA1, KRT81, PRC1, PSME4, SVIL, SEMA3C,
RBM3, PHLPP1, CCT4, R3HDM2, PARD3, HGSNAT, PLIN4, THSD7A, SLC39A11, SQSTM1, CIP2A, TRAF3, ELL2, BTG1, THSD4, CARNMT1, FANCA, CPLANE1, PKN2, SETD2, ANKRD44, DGKH, ZNF367, ARHGEF28, METTL16,
ZNF407, WDR20, NOLC1, POTEF, GMDS, MBTPS2, ATF5, ABHD3, ERBIN, TAOK3, ETF1, MPHOSPH9, MGST1, RAP1B, PNPT1, NR4A2, AKAP12, ABCC2, CACNA1D, KANSL1, GULP1, PRPF8, FUS, EFNA5, TAOK1,
KNL1, CYP20A1, TTL, MZT2A, USP3, CD46, NRAS, LRP8, NRP1, TMEM165, CLASP2, RNF19A, SLC66A3, DARS1, LTBP3, NPLOC4, MAPKAP1, MLXIP, SCFD1, ATE1, KIAA0319L, RBM26, NFAT5, CHD3, DHDDS,
HECTD4, SCML2, BMPR1B, PPP2R2A, B4GALT5, PHGDH, PCDH9, ALDH3B1, RPS6, ADCY9, ATP9A, MBTD1, KYNU, KEAP1, ABR, ZCCHC7, PALS2, ARID1B, MED13, CPSF6, CAND1, TBK1, RPL7A, SREK1, PTPRK,
KAT6B, ITFG2, MAP3K5, TNRC18, DST, XIAP, GPATCH8, TMED10, MRTFB, CDR2, ZSWIM6, TNPO1, CUL3, BTBD7, ANKIB1, STX8, RPL39, CMSS1, PRPF3, MTRFR, DPP8, PTPRG, SMG6, SLC35B4, SPAST

Gene set: A549 AR-42 10NM 24H
